Organism: Rattus norvegicus
Source: Enrichr library TG GATES 2020
Set type: genes differentially expressed in rat or human cells and tissues after a compound
Resource: https://toxico.nibiohn.go.jp/english/

Genes (81):
- Abcg5 (ATP binding cassette subfamily G member 5)
- Abcg8 (ATP binding cassette subfamily G member 8)
- Ablim3 (actin binding LIM protein family, member 3)
- Acot4 (acyl-CoA thioesterase 4)
- Adgrg2 (adhesion G protein-coupled receptor G2)
- Adora2b (adenosine A2B receptor)
- Agpat3 (1-acylglycerol-3-phosphate O-acyltransferase 3)
- Akr1c1 (aldo-keto reductase family 1, member C1)
- Angptl4 (angiopoietin-like 4)
- Arl4a (ARF like GTPase 4A)
- Arsb (arylsulfatase B)
- Asns (asparagine synthetase (glutamine-hydrolyzing))
- Atp7b (ATPase copper transporting beta)
- Cd63 (Cd63 molecule)
- Cebpb (CCAAT/enhancer binding protein beta)
- Cisd2 (CDGSH iron sulfur domain 2)
- Clec2d2l2 (C-type lectin domain family 2 member D2 like 2)
- Cyp4a3 (cytochrome P450, family 4, subfamily a, polypeptide 3)
- Dtx3l (deltex E3 ubiquitin ligase 3L)
- Dzip3 (DAZ interacting zinc finger protein 3)
- Elapor1 (endosome-lysosome associated apoptosis and autophagy regulator 1)
- Enc1 (ectodermal-neural cortex 1)
- Enpp5 (ectonucleotide pyrophosphatase/phosphodiesterase family member 5)
- Fnip2 (folliculin interacting protein 2)
- Gfra1 (GDNF family receptor alpha 1)
- Gpcpd1 (glycerophosphocholine phosphodiesterase 1)
- Gpr37 (G protein-coupled receptor 37)
- Gpx2 (glutathione peroxidase 2)
- Hnrnpu (heterogeneous nuclear ribonucleoprotein U)
- Hsd17b6 (hydroxysteroid (17-beta) dehydrogenase 6)
- Icam1 (intercellular adhesion molecule 1)
- Id2 (inhibitor of DNA binding 2)
- Igf2bp3 (insulin-like growth factor 2 mRNA binding protein 3)
- Igfbp1 (insulin-like growth factor binding protein 1)
- Ildr2 (immunoglobulin-like domain containing receptor 2)
- INF2Q
- Irs3 (insulin receptor substrate 3)
- Irx1 (iroquois homeobox 1)
- Kank2 (KN motif and ankyrin repeat domains 2)
- Klf10 (KLF transcription factor 10)
- Klf11 (KLF transcription factor 11)
- Lcn2 (lipocalin 2)
- Lrrn3 (leucine rich repeat neuronal 3)
- Lss (lanosterol synthase)
- Ltbp1 (latent transforming growth factor beta binding protein 1)
- Mbnl3 (muscleblind-like splicing regulator 3)
- Me3 (malic enzyme 3)
- Mfap3 (microfibril associated protein 3)
- Mid1ip1 (MID1 interacting protein 1)
- Nim1k (NIM1 serine/threonine protein kinase)
- Nupr1 (nuclear protein 1, transcriptional regulator)
- Osbpl11 (oxysterol binding protein-like 11)
- Pcsk9 (proprotein convertase subtilisin/kexin type 9)
- Phgdh (phosphoglycerate dehydrogenase)
- Pla2g12a (phospholipase A2, group XIIA)
- Plxnb1 (plexin B1)
- Ppara (peroxisome proliferator activated receptor alpha)
- Ppcs (phosphopantothenoylcysteine synthetase)
- Prkaa1 (protein kinase AMP-activated catalytic subunit alpha 1)
- Ptgis (prostaglandin I2 synthase)
- Pxmp4 (peroxisomal membrane protein 4)
- Rab30 (RAB30, member RAS oncogene family)
- RT1-Ba (RT1 class II, locus Ba)
- RT1-CE5 (RT1 class I, locus CE5)
- Sgf29 (SAGA complex associated factor 29)
- Slc25a15 (solute carrier family 25 member 15)
- Slc25a33 (solute carrier family 25 member 33)
- Sqle (squalene epoxidase)
- St6galnac3 (ST6 N-acetylgalactosaminide alpha-2,6-sialyltransferase 3)
- Sync (syncoilin, intermediate filament protein)
- Thoc5 (THO complex subunit 5)
- Thrsp (thyroid hormone responsive)
- Tlk1 (tousled-like kinase 1)
- Uba7 (ubiquitin-like modifier activating enzyme 7)
- Upb1 (beta-ureidopropionase 1)
- Uqcc6 (ubiquinol-cytochrome c reductase complex assembly factor 6)
- Vnn1 (vanin 1)
- Wfdc21 (WAP four-disulfide core domain 21)
- Xiap (X-linked inhibitor of apoptosis)
- Zeb2 (zinc finger E-box binding homeobox 2)
- Zfp618 (zinc finger protein 618)

Set: 3hr terbinafine
